CPC014 NPC 24H-trichostatin a-10.0
Homo sapiens, Enrichr library LINCS L1000 Chem Pert

Set type: genes differentially expressed after treatment with a drug or compound
Resource: https://clue.io/

Up-regulated or higher (117):
DDX27 ZNF91 GOLGA1 EDA SCP2 CDKN2A CTAGE11P PRCP MINDY1 PLEKHM1 ARL4C GTSE1 NCR3 CHRNG AKR1C2 MAP2K2 BIRC5 SLC5A6 EPS8L1 BGN NBR1 LOC100508797 UGGT1 CDC40 NOL3
FADS1 C11orf71 C1QA TOR1A HADHA BRD3OS IFRD2 PIK3R3 WHRN ZNF821 HAB1 ZNF862 HMCES CD163 ACAT2 ADAM17 ARG2 ZNF586 DTL DICER1 VCAM1 CMPK1 MAP2K5 NPAS2 ACAA2
NFKB2 AKAP9 AOC3 MELK ABHD2 ADARB1 CD44 CPNE3 F13B RIPOR1 CACNB2 PGM1 ATP6V0E1 CLEC16A ERG MTF2 C1QB ZNF83 MIF ABCC6 LAP3 HPRT1 AGK CCKBR MTMR7
CDO1 SLC14A2 HMOX2 STUM CCND2 NPPB HSP90B1 CPED1 DKC1 ARHGEF2 AAGAB C9ORF38 CCDC59 ARFGAP1 CHMP6 MEIS3P1 CREBL2 CYRIA GHR HSPH1 CRIM1 ARHGAP11A BHMT2 BTF3P11 DRD1
UTP14A ADCYAP1 DAG1 NPY KDM5A KCNK10 CRELD2 FUS COG5 RASGRF1 DMWD ACTL7A DLGAP4 NRSN2 EMG1 CCT6A AURKA

Down-regulated or lower (155):
BEX4, EPS8L3, LINC03124, TIMP3, HNRNPA3, CD24, MEST, SNCA, KIF20B, BHLHE40, GMNN, CBFA2T2, TOP2A, ARHGAP33, APOBEC3G, EAF2, GNG5, CLU, COL10A1, PPFIBP2, CACYBP, GABRR2, RADX, MSH6, KDM4A,
TCF12, ECPAS, LSR, C1orf21, ETAA1, EFCAB11, ADGRE5, SRC, AJAP1, ILK, CD7, CRYBB2P1, COL11A1, HBB, CALM1, ID4, RPL39L, FRMPD4, AKT1, CLEC7A, PUF60, NR2F6, FBXW12, MTFR1, IGF1R,
GFPT1, CASP3, EIF5A, QKI, HFE, CFLAR, NTRK2, LINC01565, LBR, CILP, DYRK1B, CRISP3, ABHD6, CRK, BICD2, METRN, ITGB3BP, KIF1C, ID3, AASDHPPT, ADCY2, KIAA0319L, DUSP4, ADCK2, POP4,
CHMP2B, EHBP1, ARHGAP32, BAZ2A, PPID, COPE, MYO1F, HMG20B, BCLAF1, CLTB, DNAJC9, ESYT1, CALY, CYP1A1, ATXN1, TSSK2, CCNP, GAPDH, CEBPE, PPWD1, GAPVD1, CNPY2, AGER, FGA, CTNNA1,
STAMBP, CDKN2D, HAX1, PPIA, IFNA14, CCN2, PIGB, PCLAF, KRAS, CCNT2, AICDA, GBE1, FBLN1, BRF2, HLA-DQB1, EPAS1, OXA1L, CCDC81, CALU, CNOT6, KCNA6, CMAS, COL16A1, CALML4, MFNG,
SEC22B, CREB1, NRIP3, GDPD5, FOXD2, RLBP1, BNIP3L, CR2, NR3C2, CRIPT, YRDC, CHRNA4, FAM149B1, ADAM28, NPR2, ENSA, MIA2, AARSD1, KCNH2, C1orf56, IL12A, ADAR, ANK2, PSRC1, ATP2A3,
NAV2, TMCO1, CXCL9, RUVBL1, COX7A2
